AC-95-MR73_10uM
Homo sapiens, Harmonizome dataset NIBR DRUG-seq U2OS MoA Box Gene Expression Profiles

Dose=10uM, Cyclizine, Drugs Acting on Histamine Receptors targeting HRH1, SULT1E1 (Novartis, 6726)

Link: https://pubchem.ncbi.nlm.nih.gov/compound/6726
Set type: drug perturbation
Association: gene-drug perturbation associations by differential expression of gene following drug perturbation
Measurement: gene expression by RNA-seq

Increased expression (5):
- ATP6V0B (ATPase H+ transporting V0 subunit b)
- SELENOM (selenoprotein M)
- RPS27 (ribosomal protein S27)
- KISS1 (KiSS-1 metastasis suppressor)
- FAU (FAU ubiquitin like and ribosomal protein S30 fusion)

Decreased expression (7):
RBM3 DNAJC5 PSPC1 DNAJC7 HNRNPA2B1 PGAM5 RPRD2
